Set: PI4KA.PIK3CA.PIK3CD.PIK3CG.PLK1.PRKDC CPC004 HA1E 6H:BRD-K87343924-001-02-4:10
Species: Homo sapiens
Database: KEA3, L1000FWD kinase drug targets library
Content: genes that change under drugs that target the kinase (L1000)

Genes (430):
ABAT, ABL1, ACAA2, ACAT2, ADGRL4, ADH1B, AGT, AHNAK2, AKR1B10, ALDH18A1, ALDH1A1, ALDH1A3, AMPD2, ANK3, ANP32E, ANXA1, ANXA5, APLP2, APPL2, AQP3, ARF4, ARG2, ARHGAP32, ARHGEF18, ARHGEF2,
ASNS, ATMIN, ATP8A1, ATP9A, BACE2, BMP2, BNIP3L, BPHL, BRD3, BTG1, C3, CACNB3, CALB1, CALML4, CAMKK2, CAMLG, CCL18, CCL20, CCL5, CCND2, CCNG2, CD24, CD3E, CD55, CD99,
CDC25B, CDC42, CDC42EP3, CDH11, CDH6, CDK14, CDK19, CEBPG, CEP68, CFD, CFDP1, CHEK2, CHI3L1, CHST15, CHST2, CIT, CITED2, CLDN18, CLDN5, CLEC2B, CLIP2, COBLL1, COCH, COQ8A, COX6B1,
CRBN, CRELD2, CSGALNACT1, CSRNP2, CTNND1, CTPS1, CTSC, CYP4B1, CYTH1, CYTL1, DAAM1, DACH1, DACT1, DCT, DDIT4, DDX3Y, DHCR24, DHCR7, DIMT1, DMXL2, DNAJA1, DNAJB1, DNAJB2, DNAJB6, DST,
DUSP22, E2F2, EEF1A2, EEIG1, EGF, EIF1AY, EPHB4, ERG, EVL, FABP6, FEN1, FGFR2, FKBP14, FKBP1A, FLRT2, FN1, FOLR1, FOSL2, FOXO1, FOXO4, FRYL, FSCN1, FUCA1, FXYD3, GATA6,
GLUL, GNG11, GNLY, GOT1, GPR137B, GRB10, GREM1, GSTM3, GUSB, GYG1, GZMA, HBEGF, HBP1, HDAC9, HECA, HERPUD1, HES1, HMGCR, HMGCS1, HMOX1, HNMT, HOXA5, HOXC10, HSD17B11, HSPA4L,
HSPB8, HSPH1, IARS1, ID4, IDH2, IDH3A, IDI1, IFI44, IFI44L, IFI6, IFIT1, IFITM1, IFITM2, IFITM3, IGF1R, IGKC, IGL, IL32, INSIG1, IRF1, ISG15, ITM2C, ITPR3, JAG1, JUN,
KCNJ15, KCNJ16, KCNK3, KCNN4, KDELR2, KDELR3, KDM3A, KDM5D, KDR, KIF13B, KLF7, KLHDC2, KMT2A, KRAS, KRT13, KRT18, KRT23, KRT5, KRT81, L1CAM, LAMP2, LBH, LCK, LEFTY1, LGALS3BP,
LHX2, LUM, LXN, MACF1, MAFB, MAGEA12, MAGEA3, MAGEA4, MAGEA6, MAGEB2, MAGED1, MAOA, MAPKAPK3, MARCKS, MARCKSL1, MB, MBNL2, MBOAT7, MCM10, MCUB, MDFIC, MDK, MEX3D, MFAP2, MGAT4B,
MGLL, MID1, MINK1, MKI67, MMP13, MMP14, MMP7, MMP9, MRPL33, MRPL40, MRPS12, MSLN, MSMO1, MTA1, MX1, MXI1, MYL1, MYO10, NCAM1, NDN, NDRG1, NEB, NEDD9, NGRN, NKTR,
NNMT, NOLC1, NOTCH3, NR4A3, NRIP1, NTRK2, OPN3, OPTN, PAX8, PCK2, PCLO, PCP4, PDE1A, PDE4DIP, PEG3, PER1, PER2, PGLS, PHLDA1, PIEZO1, PIK3IP1, PIK3R1, PKP4, PLAU, PLCB1,
PLEKHJ1, PLPP2, PLS3, PLSCR3, PLSCR4, PLXNA1, PNO1, PNRC1, POLR2I, PRAME, PRKCZ, PRPF4, PRUNE2, PSAT1, PSMD12, PSMF1, PTGDS, PTP4A3, PTPRK, PXDN, PXMP2, QPRT, RAB9A, RAD51C, RALA,
RALB, RALGDS, RANBP1, RAPGEF2, RASGRP1, RASSF4, RETREG2, RGS10, RGS17, RHOB, RHOQ, RIOX2, RNASE1, RNF103, RNF167, RNF24, RPL36, RPS4Y1, RRS1, RTN2, RUNX3, S100A7, SACS, SAT1, SATB2,
SCD, SCUBE2, SDF2L1, SEC22B, SEPTIN10, SERP1, SF3A2, SFN, SFRP4, SHROOM2, SIAH1, SIK1, SKAP2, SKIC8, SLC16A7, SLC1A1, SLC25A24, SLC25A4, SLC25A6, SLC2A3, SLC31A1, SLC35F2, SLC39A4, SLC4A4, SLC5A6,
SMAD3, SMAD7, SMARCA2, SMYD3, SORBS3, SORD, SOX4, SPARC, SPINT2, SPON2, SPRR3, SPSB3, SPTSSA, SQLE, SRC, SRSF6, SSR3, SSX1, STK17B, STON1, STX1A, SULF1, SUV39H1, SVIL, SWAP70,
SYBU, SYNJ2, TACSTD2, TAGLN2, TCEAL1, TCF3, TCTA, TEK, TFPI2, TGIF1, TGM2, TIAM1, TIMP3, TLE1, TLE2, TLE4, TLE5, TM4SF1, TMBIM1, TMT1A, TNFAIP6, TNFSF10, TNIP1, TNNI2, TNNT1,
TPP1, TRBC1, TRD, TRIB2, TRIM29, TRIM36, TSLIG3A, TSPYL1, TSPYL5, TUBB2B, TXNL4B, UBE2S, UQCRFS1, VAT1, VGLL4, VLDLR, VPS35, WDR3, WFDC2, WIPI1, WSCD1, XBP1, XIST, XYLT1, YPEL1,
ZBTB35, ZNF217, ZNF277, ZNF292, ZNF652
